Gene list: Aneuploidy-Induced Stresses Limit Autophagic GSE60570 3
Species: Homo sapiens
Database: Enrichr library RNAseq Automatic GEO Signatures Human
Study: GSE60570
Set type: genes differentially expressed between conditions of a GEO RNA-seq study

Up-regulated or higher (250):
ABCA1, ABCB11, ABCC5, ABHD3, ABHD4, ABL2, ABLIM1, AC093642.5, ADAMTS1, ADHFE1, AFF1, AGTPBP1, AHCYL2, AHSA1, AHSA2P, AKR1B10, AKR1C1, AKR1C3, ALDH2, AP3S2, ASAH1, ASTN1, ATF3, ATF4, ATOSA,
ATP6V0A1, ATP6V0E1, B4GALNT1, BBS4, BCAP31, BCL2L2, BHLHE40, BHMT2, BSDC1, C1S, CALCOCO1, CALCOCO2, CAMK2G, CAMLG, CBLB, CCL26, CD55, CDKN1A, CEACAMP10, CFLAR, CHMP1B, CLIP3, CLTC, CLU, CPEB1,
CRYAB, CXCL2, CXCL3, CYB5R1, CYLD, CYP4F11, DCTN4, DDIT3, DHDDS, DKK1, DMXL1, DNAJB1, DOCK5, DPCD, DRC4, DST, DTNA, DUSP1, DYNC1I1, EAF1, ECPAS, EDA2R, EGF, EIF4E3, ENPP2,
EPDR1, EZH1, FAM229A, FBXO32, FTL, FYRD1, GABARAPL1, GADD45A, GCKR, GCLC, GCNT2, GCNT3, GEM, GHITM, GID4, GK, GLA, GLIS3, GLRX, GOLGA2, GOLGA8B, GPATCH2L, GPATCH3, GSR, GTF2F1,
GTF2IP20, HACL1, HBP1, HERC2P2, HERC2P9, HERPUD1, HKDC1, HMOX1, HRK, HSPA12A, HSPA1A, HSPA1B, HSPA5, HSPA6, HSPA8, HSPA9, HSPB8, HSPH1, HYOU1, IARS1, IDH1, IFI44, IFRD1, IGBP1, IGF2R,
IL12A, IL36B, INO80B, INTS10, ITPKC, JAKMIP3, KBTBD8, KCMF1, KIAA0319, KIAA1217, KIF1B, KIF21A, KLHL24, LGALS8, LRP1B, LRRK1, LTF, LURAP1L, LYST, MAFG, MAP1A, MBOAT2, ME1, MOAP1, MRNIP,
MTRNR2L6, MTRNR2L8, MYBPC1, NABP1, NBAS, NDRG1, NIPAL3, NPC1, NQO2, NRIP3, NSUN5P1, NXPE3, OGT, OSBP2, OSBPL2, OSER1, OSMR, OTOGL, PBXIP1, PCYT1A, PGPEP1, PGRMC1, PHEX, PITHD1, PITRM1,
PLAA, PLEKHM3, PLPP5, PPP1R15A, PSMB7, PSMD6, RHOQ, RIOK3, RIT1, RND3, RP11-384K6.6, RP11-443P15.2, RP11-561B11.2, RP13-104F24.1, RPLP0P2, RTCA, SARAF, SAT1, SCPEP1, SEL1L, SEL1L3, SERINC1, SERINC3, SERPINB2, SESN2,
SGK1, SLC9A9, SNX21, SNX29, SOD1, SPAG7, SPP1, SPTAN1, SQSTM1, STAT2, STOX2, STX16, STYK1, SUPT7L, SYNE1, SYT11, SYTL3, TACR2, TCP11L2, TMEM59, TMTC1, TNFRSF10B, TNKS, TP53BP1, TP53INP1,
TRAF1, TRIM16L, TRIM2, TRIM54, TSPAN13, TSPYL2, TTBK2, TTN, TUBB4A, UBC, UBE2H, UBR2, UBR3, UBXN1, UFD1, USP9X, VIPAS39, VWA8, WDR26, WIPI1, WSB1, YIPF1, YPEL2, ZFAND2A, ZKSCAN8

Down-regulated or lower (250):
ST6GAL2, NCAPD2, MUSK, CRABP2, KANK2, TP73, TNFRSF21, C21orf58, SEPHS1, NECTIN1, VCAN, FSCN1, KCNK2, HHIP, OAS3, SDC1, TK1, FOXM1, PTGER2, CHAF1A, SCN1B, G0S2, RP11-51L5.7, HAS3, TNFRSF11A,
TCF19, H2AZ1, RNASEH2A, UNG, NEURL1B, CDCA7, AMOT, ADORA1, SPARC, GTSE1, VANGL1, PODXL, IGFBP3, HYI, ANGPTL2, KCNK6, NTNG2, AFAP1, CDCA4, UBTF, FZD8, DCTPP1, LPAR1, EMP1, CAMK2N2,
RPIA, TYMS, PCDH18, CEMIP, LMNB1, MAB21L1, LRRC17, MCM2, VSIG10, SLC19A1, FST, MCMBP, ZNF367, GALNT10, PRR16, FZD1, COL13A1, YWHAH, KRT80, PCDHB8, PAGR1, CAV1, GEMIN4, CHST2, NRGN,
MCM3, FAM171A2, CCDC85A, ATOH8, HNRNPD, CLDN11, GDF6, NRM, SAMD1, PSRC1, HNRNPF, CYP1B1, EMP2, HTRA1, IGFBP5, DUSP23, RAD54L, FAM111B, ID1, AKAP1, E2F1, MARCKSL1, IMPDH2, TRERF1, DYNC2I2,
IGSF3, CDCA8, MCM4, CENPM, KIF20A, ICMT, FAM20C, CCNF, PTGER4, LMNB2, SRPX, LDHA, RFLNB, HS3ST1, TRIB2, AC107983.4, FOXD1, CAVIN1, DAAM2, PTMS, RMI2, KIAA1549L, TOR3A, TACC3, LXN,
CHST14, CARHSP1, SLC29A1, APOBEC3B, PLPP3, TMEM109, UHRF1, SDC3, ADAMTS15, DUT, E2F2, SMAD6, RFC2, PLAT, ZFP36L2, PAQR4, WNT10B, C1QTNF2, TNS3, KIF22, TXNDC17, SPC24, GATA6, ITGBL1, ARHGEF16,
AURKB, LSM2, KCTD12, FNDC10, THBS1, PLCE1, MYBL2, CDCA3, MAMLD1, BEND3, MYLK, NHSL1, LIG1, GINS2, INSYN2B, IDH2, CABLES1, LEF1, ARHGEF10, PRSS23, TFDP1, IL17RD, ASF1B, OGG1, NTM,
TGM2, MCM6, CCDC85B, PLAU, ASIC1, BMF, FANCC, PMEPA1, FJX1, ZNF618, ENDOD1, TRIP13, RHOJ, SNTB1, CBX2, SCFD2, ELFN2, HIRIP3, TMEM106C, PRSS12, FOXS1, FEN1, SHROOM3, GPR39, CDH4,
OLFML2A, TIMP3, SLITRK5, LFNG, F2R, THOC3, PPIH, PEG10, PLXNA4, SLC43A3, THY1, PTX3, CDCA5, EHD4, PRDM8, TAGLN2, DNAJC9, HSPA12B, CARD10, DLX1, CDC25B, CHAF1B, ALDH7A1, CCNA2, KIFC1,
H2AZ2, RIN1, BRI3BP, SPRY1, TFAP2A, ABHD17C, LDHAP7, TUBA5P, RP11-295K3.1, SACK1D, PCNA, IRX3, CDKN2C, APLN, SFRP1, DUSP7, LDHAP4, PXMP2, RBP1, MN1, LRRC45, RRM2, TNS2, TEAD4, LSM4
